MAPK1 knockdown 96h A375
Homo sapiens, Enrichr library L1000 Kinase and GPCR Perturbations

Set type: genes differentially expressed after knockdown, knockout, mutation or overexpression of the named gene
Resource: https://clue.io/

Up-regulated or higher (300):
ACAP2, ACTR8, ACVR2A, ADAMTS6, ADCY9, AFF2, AGGF1, AMELX, ANKH, ANKMY1, ARHGEF17, ARMC9, ATP2B3, ATP5MC2, ATRX, B3GALT4, BBS1, BBS9, BORCS6, BTRC, C14orf132, C1orf216, C1QTNF1, C3orf36, C5AR2,
CA5B, CADM4, CALCOCO1, CARF, CBLB, CCDC121, CCDC85B, CDADC1, CDK5R2, CEMP1, CEP162, CFAP43, CFAP44, CIITA, CIRSR, CLCN7, COA3, COL8A1, COPG1, COQ8B, COX7C, CRISP1, CTIF, CUL7, DCTN1,
DECR1, DELE1, DENND6B, DLG4, DNAAF1, DNAI1, DNAI4, DOP1A, DPF3, DVL3, EEF1A1, EFCAB6, EIF3F, EIF4E2, ERAP1, ETV3, EXOC7, EXOSC1, FABP2, FAM131B, FAM149B1, FAM204A, FAM8A1, FAM90A1, FBXW4,
FLJ13224, FOXO4, GAB1, GABARAP, GABARAPL3, GNAO1, GNGT1, GOLGB1, GPR135, GPR85, GRIK1, GRIN2B, GRM6, GRN, GRTP1, GUCY1A2, H2BC15, H6PD, HABP4, HCFC1R1, HCG4, HCN2, HESX1, HEXA, HEXA-AS1,
HLA-DMA, HLA-DPA1, HTR1E, ID2B, IDS, IDUA, IFNA5, IFNA6, IFT140, IFT38, IFT54, IL26, INTS3, IQCH, IQCK, JHY, KCND3, KIAA0319, KIAA0509, KIF17, KIF26B, KLF12, LAPTM4A, LARGE1, LCMT1,
LDAH, LIMS2, LINC03124, LMF1, LOC100130741, LOC100287387, LOC257152, LOC400084, LOC441204, LOC92249, LRPAP1, LYRM9, MAGEB4, MAGEF1, MAGI2, MAML3, MAMLD1, MAN1B1, MAN2B2, MAP1A, MAP2K5, MC3R, MEGF6, MGAT4C, MID1,
MMP24, MROH9, MTM1, MVP, MYF5, MYL5, NAGLU, NDUFA2, NDUFAF5, NEK11, NEU2, NIN, NOX3, NPY2R, NTRK3, NUDCD3, OCLM, OR1F2P, OR2B2, OR7E24, P2RX3, PBXIP1, PCDH11X, PCNX2, PCYT1B,
PDCD6, PDE6B, PFKFB2, PLA2R1, PLAAT2, PLCH1, PLXNB2, PPARA, PPIA, PRAF2, PRDM9, PRKAG2, PRO2012, PRSS23, PRX, PSG11, PSORS1C1, PURG, QTMAN, RAB40A, RALGDS, RARB, RASAL2, RASSF4, RBM34,
RETREG2, RHPN1-AS1, RNF40, RNLS, RPL13, RPL19, RPL21, RPL23A, RPL23AP53, RPL37, RPL7, RPL7A, RPL9, RPS14, RPS18, RPS19, RPS20, RPS27, RPS4X, RRAGA, RRAGB, SCN2B, SEMA3D, SERF2, SGCD,
SGSH, SIRT5, SLC24A1, SLC49A3, SLC6A2, SLC9A2, SMAD6, SMARCAL1, SMIM2, SMNDC1, SOX2, SP110, SP3P, SPACA1, SPAG8, SPAM1, SPIDR, SPIN2A, SPOCK3, SSBP2, SSTR5, STX12, SUPT7L, SURF1, SYF2,
SYN3, TAS2R16, TAS2R9, TAX1BP1, TBC1D22A, TBX1, TBX6, TCF25, TCTN1, TECPR2, THBS3, THTPA, TLN2, TMSB4Y, TPP1, TPT1, TRAV8-3, TRBV10-2, TRGV5, TRPC4, TSC2, TSC22D2, TTLL5, UBXN1, UROD,
USP22, USP49, USP53, VPS13C, VPS41, VPS8, VPS9D1, WDR45, WDTC1, WHR1, WNT2B, ZC2HC1C, ZFP2, ZFYVE26, ZIC4, ZKSCAN4, ZNF155, ZNF221, ZNF254, ZNF277, ZNF358, ZNF484, ZNF493, ZNF629, ZSWIM8

Down-regulated or lower (300):
GNG13, FOXN1, FANCA, IPO9, RAD51, NOL9, NFKBIB, GPN3, SLC19A1, KRT35, PRICKLE3, TCOF1, FGF3, CFAP74, ZBTB32, PRAMEF11, VAC14, MRPS12, NECTIN1, PRKCG, PSME3, CDX4, ARHGAP1, PIN1P1, DHX15,
SMC4, TOP3A, LGALS13, HROB, SHMT1, HNF4A, TRAF2, TUB, TYRO3, CCND3, MTNR1B, YIF1B, ARK2N, EIF4EBP1, PFKFB4, DHODH, GTF2A2, PRKG2, NEUROG3, TIMELESS, ERCC6L, UBE3A, DUS2, MAFK, TWF2,
LOC100505870, CDC6, FOSL1, GFRA4, ESPN, KIR3DX1, LOC440792, EFNA2, DHX34, GMEB1, DARS2, SH3TC2, MAGEC3, PXN, PLK1, SLC39A9, MRPL42, RPL32, MCPH1, FANCC, ATP8B3, CDC27, MLL4, DONSON, AFG2B,
SLC7A2, LIG3, KIF15, CDK3, LPA, GEMIN2, E2F1, NUP88, GJC2, ACSM1, WDR62, RPLP0, LOC100129648, TRIM10, MAPK4, POLE, KHDRBS1, TNP2, OR10J1, CDK1, CDK13, EXOSC9, ACRV1, SHH, FOXC2,
FOXH1, USH2A, NUP205, NCKIPSD, NEU3, KSR1, AURKB, GRM2, GNPDA1, GPR31, LOC100507284, ADAM5, TBR1, TAF5, MIA2, CST8, TEDC2, EDA, UCHL5, PVR, NR6A1, ZNF324B, PAXBP1, FRS3, BMP8A,
CACTIN, FGF23, DTNB, CEP250, HLCS, BUB1, CCNF, NR2F6, AURKA, HJURP, MIS18A, KCNG1, CDK2, VDAC1, SMARCD1, IL5RA, IER3, HNRNPAB, ATAD3A, PLEKHH3, LOC100131532, KIR2DL1, HDAC11, NALF2, TEX28,
HTR4, NF2, NRF1, PWP1, EYA3, EBP, CATSPERG, PIWIL2, PAK4, NCAPH2, SLC26A6, PLK4, CYTH3, ADPRH, THOC1, TROAP, DDX51, WDR4, NEURL1, IMPG2, DOK3, GCGR, CHRM2, CHAF1A, PPARD,
FAM215A, SPAG5, ATP6V0A2, SNTB2, PPP6R1, LARP4B, NOL12, SLC25A22, CASR, DCAF15, IFNA7, HNRNPU, BIRC5, DYRK1A, MYO19, HR, SEMA7A, U2AF2, MAP3K10, EXOC6B, VWA7, PPP5C, YKT6, OR5I1, PUF60,
PIK3R4, CDC25A, OTUD7B, ELK1, NEUROD6, MCM10, CHAF1B, SRC, HNRNPR, NEK2, SNRPA1, NR2C1, UMPS, FAM182B, NCR2, DDX23, NEMP1, IBA57, NUP188, SUV39H1, MRE11, PKMYT1, EIF5A2, TSPY1, CXXC1,
DCAF1, IHH, PTGES3, ASB4, BRCA1, SCAND2P, CSE1L, CYP2A7P1, MC5R, OR2S2, WDHD1, TAF4, ANP32CP, DIAPH1, CEP72, POP1, POLDIP3, CD33, MVK, MIIP, NFX1, GTSE1, SLC5A7, PRSS53, CABP1,
CENPA, PUS1, PAICS, DDX28, RRH, CFL1, TRAIP, ARR3, EHMT1, CCDC134, DKFZP434A062, TTC4, FGF17, C1orf159, PPP1R37, GUCA1B, TMEM143, SH3BP1, BTG4, SLC22A14, CENPO, ARIH2, SPDL1, LPAR4, KCNAB3,
NOC2L, CHRM4, MRPL12, RRP9, COQ3, LYZL6, F2RL2, CLDN14, NCBP1, H3-4, GART, GJB3, HTR5A, LENEP, ZNF335, MELTF, SUZ12, MAP3K20, CCT8, GLMN, CRHR2, PFKFB1, METTL5, DSCC1, TADA2A
